Organism: Homo sapiens
Source: Harmonizome dataset LINCS L1000 CMAP CRISPR Knockout Consensus Signatures
Set type: gene perturbation
Association: gene-gene associations by differential expression of gene A following perturbation of gene B
Measurement: gene expression by L1000 assay

Increased expression (250):
CA2 DNAJA3 ISG15 BMP4 LSM5 JCHAIN HERPUD1 STXBP2 CA12 IFI6 CHAC1 CEACAM5 CXCL14 LGALS4 TFF3 ADM MT1H HPGD CEACAM6 MT1X PLAAT3 ADIRF FABP5 EIF5A KRT20
KRT8 IFIT3 MT1G RPS27L SGK1 MT1E CLC CDH17 MT2A SPINK1 IFI27 MT1HL1 PLK1 MALL EEF1A2 BST2 ACKR3 HOXB7 AMIGO2 CDKN1A METRN MT1F S100A12 TFF1 GUSBP3
CASP7 DSG3 TSPAN13 ECM1 LGALS13 CEACAM7 ZNF721 LGALS3BP HSPA1A ABCA8 AKR1B10 ATP8B1 CFD SLC26A2 SLC26A3 CHST15 KRT18 TCL1A IER5 GREM1 ZNF160 CKS2 POU2AF1 GPX2 GPRC5A
NPY1R OASL CDA OPHN1 FXYD3 ZG16 HERC5 HSPA6 HNRNPL PLIN2 SLIRP CYTIP MUC2 OAS1 ITPRID2 NPIPB3 EIF2S3 CLTB VAMP8 STC2 POLR2I SRGN GCNT3 TLR4 SLC67A1
CRK GPA33 TSPAN3 AQP8 TRIM22 MVP TST USH1C ADGRG6 HELLS PPFIBP2 OAS3 MISP SLC6A8 RBM34 SLC7A7 GPM6B CYP27B1 JMJD6 GZMB SP110 NNMT ELANE CGA LXN
GZMA ADRA2A HSD17B2 RHOH ARL14 GUCA2A ADAMDEC1 SPINK2 NOLC1 MS4A12 C1orf54 SCD5 CXCL12 LEFTY1 SERPINB5 HTATIP2 MEP1A CALML3 HK2 LYPLA1 PRSS3 TPD52 IFIT1 CTSE MAP7
CPT1A OLFM4 ELOVL1 SFN HEPH IRF7 ETFB CD36 BSG DIP2A GAS1 EDN3 BLNK DDX60 CHMP2A STOM DHRS3 PSMA7 TMEM140 SCGB2A2 SLC31A2 CDC20 TCF7 LOXL2 HSPB8
CTSG KLK10 SLC39A8 JUP FBXW12 TM4SF4 ID2 BTNL8 CNIH4 EZR GALNT10 RND3 GATA6 XAF1 CTSS SPRR3 MFAP2 MX2 SULT1A1 ESR1 ZNF611 MCL1 BFAR MLPH LRP8
SULT1B1 TFF2 CD55 VPS35L DDX21 FNDC3B F2RL1 MGLL FBP1 RUNX3 VNN1 SLC30A1 FOXD1 RAB11FIP1 GNLY BCAR3 ZNF91 GPI ISG20 SLC1A1 TPBG FAM162A NTS EVA1B EEIG1
MID1IP1 PLPP2 EPS8L3 MZB1 MKNK2 PDZK1IP1 IMPA2 ZMYND8 SLC12A2 GDPD3 FZD2 ALDOA PARP12 CSF2RB ELOB PFKFB3 SERPINB1 STK10 TMEM63A PTEN HERC6 MYLIP TYMP COX7B ASPA

Decreased expression (250):
SPRED2, GNAS, HMGCS1, PEG10, ZIC1, MLF1, APLP2, FABP7, PEA15, PLCB1, CP, SQLE, CDC42EP3, MSMO1, CEP15, ARG2, MLF2, PCOLCE2, SNAP25, CD1E, EMX2, SERPINF1, COPS7A, NME5, MEIS2,
PRKCA, PEG3, ST6GALNAC5, MAP9, GPM6A, TUBB2B, ID4, GET1, PTN, SORBS2, RNPS1, RPS6KC1, PLAAT1, STK26, NFATC3, IL27RA, FHL1, ZBTB18, LTF, RAB23, PCP4, TIMP3, RGCC, MAT2A, MAB21L1,
ZDHHC6, LYST, ANK2, CADM1, UBL3, TGM2, CYP1B1, RNF167, UGP2, TUBB2A, BCHE, NUSAP1, CCL20, FXYD6, THAP12, SCGB1A1, SPRY1, PDZD2, IGFBP5, GSDME, DCK, SPA17, CTSK, MSMB, INPP5A,
CCN3, IDH1, GNAI1, RAB6A, PLPPR4, KRT7, EFHC2, TSPYL5, SCN3A, MDK, TSPAN7, FAM117A, GPX3, CPVL, FRY, PAH, CD1B, ELOVL5, GLUL, MUC16, PIPOX, DRC9, PEX5, CEP70, EFHC1,
CNN3, ACSL3, NIPSNAP2, LGR5, BAG2, SPAG16, SLIT2, GPR88, ALB, FBXL7, MYT1L, E2F2, DIDO1, PCLO, MXRA7, CD200, ARL8B, ATXN1, PLPPR1, KCNN2, EPAS1, PDLIM3, XPO7, RAMP1, DEK,
TIMM22, DDAH1, TRIB2, DACH1, RAD51AP1, B4GALT5, FAM171A1, LPXN, LZTFL1, ADGRL2, HMGB1, GLO1, TMEM267, PLAT, SKP2, PPP1R9A, LPAR6, TNC, PRKD3, GREB1, PDE10A, RELN, TBC1D31, MNS1, BCAT1,
SRSF7, SDC2, ACP6, TCEAL2, CCNB2, ACP3, TMEM158, ARHGAP29, SETMAR, YEATS4, SLC6A1, ADAMTS1, KCTD12, HS2ST1, MATCAP2, CTSZ, PAQR3, SPARC, PODXL, SPEN, HP, RBPJ, CEL, BTF3P11, BPHL,
ITGBL1, EXTL2, SC5D, ZNF410, ABI1, PREPL, DIRAS3, PRUNE2, TMEM231, ATP2B4, SNCA, SPON1, RNF144A, FLOT1, THBS4, MRPS14, GUCY1B1, PRKAR2B, CDH6, MOXD1, ASPN, SYT11, SPTSSA, ESRRG, IL17RB,
TTC33, ITPR1, DMD, CA10, ACTA2, RIT2, PHB2, PAFAH1B1, MPPED2, GLRB, NBEA, GARS1, VTCN1, DCLK1, SYNE1, RORA, KDELR3, SPOCK2, LRP12, MAOB, SGMS1, ADH1B, WFDC2, RGS7, FERRY3,
SUMO1, CHKB, BTBD8, SSX2IP, SOSTDC1, YWHAZ, RRM2, DEGS1, AKT3, GPN1, EMP1, MARCKSL1, PENK, BBOF1, CCT4, TFDP2, PSME4, IDI1, RDH11, CEP68, FZD3, SGCE, IFT70A, RGS17, AKR1C2

Set: ATP9A
ATPase, class II, type 9A.  (NCBI Entrez Gene Database, 10079)
Link: https://ncbi.nlm.nih.gov/gene/10079
